# GSE179002_3_v_8_caprin1_mouse

Organism: Mus musculus (genes given as human orthologs)
Source: Harmonizome dataset RummaGEO Gene Perturbation Signatures
Set type: gene perturbation
Association: gene-gene perturbation associations by differential expression of genes across RNA-seq samples from NCBI GEO
Measurement: gene expression by RNA-seq

rna seq wt 8h rep embryonic stem cells (escs) alpha amanitin time escs vs rna seq caprin1 ko clone 8h rep 1 embryonic stem cells (escs) alpha amanitin time caprin escs (RummaGEO, )

Increased expression (383):
SMAD2, ITGB5, LYN, DOP1A, IQGAP1, IFNAR2, TMEM63C, SRXN1, PRKX, C17orf78, MPP1, IGSF8, ADAM19, LRIG1, SRP14, CTXND1, LGALS3BP, BID, SPOP, CHST12, DAZL, SH3TC1, S100A16, SLC20A1, ACSL5,
ARHGAP31, COMT, CLTB, INPP5A, ANXA7, OCRL, VSTM5, IFI27L2, ATF6, C2CD2L, RNF17, SLC39A14, LRP2, TIMP3, GPX2, ICMT, PARP12, SLC6A9, RGS4, TMEM33, NR2C1, KCNK12, RTP4, TM9SF3, NABP1,
TXN, TTC13, TIMP2, FAR1, RNF111, SDC4, TRPM6, NARS1, CCDC6, BCL10, ZZEF1, GNRH1, DNAJA4, TOR1AIP1, HEATR5A, TNFAIP2, HTRA1, FKBP6, DPY19L1, MLF2, NIBAN1, LIPA, TSLIG3A, SUMF1, GARS1,
TDRD7, PAX9, TAF4B, PPRC1, RPS6KA4, SEC63, DPEP3, WNT4, ALOX5AP, IL13RA1, RAI14, ZBTB7A, TMEM43, SGPL1, ARIH2, ARL8B, LIPG, RITA1, AGA, WASHC5, RFTN2, KCTD11, GASK1B, EPS8, ABCC1,
PKD1, CCNYL1, TMSB10, SHISA5, ZMYND15, LIFR, PSAP, TGFBR2, IFNGR2, SARS1, TNFAIP3, LGALS3, BAG2, MYCN, CRIM1, GSDMD, LATS1, RNPEP, RASSF8, CUL5, CPEB4, NCAM1, LARP1B, FERRY3, SLC39A13,
RASA2, MICU1, DPH6, SYNJ1, GFOD1, AUP1, SPPL2A, CEP83, FLT1, PIK3AP1, WFS1, NUS1, RTN4R, OTUD4, NRG1, TLR3, OTUD6A, COL27A1, TMEM98, PYY, P3H3, ALDH1L2, RNF6, ABI1, GREM1,
PITPNA, TTC14, SERTAD2, TBC1D8B, SELENOM, CCSAP, ATF7, QSOX1, CHMP2B, KLF9, UGCG, SGCD, ICOSLG, GLIPR1, TFPI, PACSIN2, PLEKHF1, SORD, RNF13, COL6A2, TNFRSF21, SGK3, MMGT1, DNMT3L, CARS1,
NFATC2IP, CRYAB, MME, TMEM45A, KIF5B, P3H4, RIGI, JADE1, SAMD9L, FBXO33, STAT6, KCNK10, SC5D, ELOVL6, NLN, DSE, WDR45, TMEM150A, FAM3C, RTL5, AFF1, PMEPA1, ZMPSTE24, AP1S1, MICAL2,
PTGER4, DHRS3, BMAL1, FMOD, SLC6A8, S1PR1, POR, FKBP14, PLEKHB2, SIPA1L3, PRSS48, LMNA, SYPL1, RHOQ, PHF1, SPP1, HSD17B12, ASCC3, RNF212B, ARRDC4, STXBP5, MYO1D, BICRAL, KLKB1, SELENOW,
LPGAT1, ARPC2, OSTM1, SYT13, TNK2, APP, COL20A1, ADAM10, BST2, ADAM15, IQGAP3, TRIB3, TEK, COMMD7, SCO2, DEFB124, WIPI1, PRKAR2A, EHD1, NPTN, CPD, VNN1, SPZ1, RNF19B, EHD4,
TTC39B, CD164, IFIH1, NUPR1, ANKRD12, PRICKLE3, APOBR, F2R, TRIM36, IRF7, PIP4K2A, ESYT2, GLS, PLK3, MAPRE2, ZC3H7A, GNG10, WARS1, LRRC73, ATF5, EZHIP, LRCOL1, LGALS8, EIF2S3, EEA1,
MPZL2, SLC66A2, ARID5B, RMC1, ERLIN1, CWC22, BCAP31, MTDH, ABCA5, HSPA9, EIF5A, NKX6-1, ARFIP1, PDPN, COPZ2, NFATC1, KIDINS220, USP48, GTF2F1, TNFRSF1B, NQO1, VXN, ACER3, NPC2, KLF16,
TOR3A, PPP1R15A, CAPN6, EBF1, GLDN, GHRL, TRAK2, B2M, MAP3K14, CCK, IL33, ZFP36L2, GNAI2, CPED1, ISG15, CSGALNACT1, MTFR1L, VIT, CLK3, FAM110C, DENND4A, GSN, FAM120A, CLCN5, SHMT2,
COL6A3, HM13, ALAS1, ARSB, ATP13A3, RNASE4, TRAF3IP2, STOM, SYCE1, STX7, STARD8, CXCL16, LRP8, USP18, TNFRSF1A, EXOC8, TAF7L, KCTD9, NEK7, MBOAT7, FOXF1, CDIPT, CSTB, CLIC3, CLN8,
SLC1A5, FCGRT, ABCB9, FBXO28, IMPDH1, STAB2, TLE5, OSTF1, DNAJB11, ATXN2L, ESYT3, ZFP36, TEAD4, CYB5R1, MAP4, RELA, FTL, GXYLT1, TNS4, PLAUR, SLC7A1, AP3S1, FKBP1A, NT5DC3, HMOX1,
CYB5R3, BDP1, BLTP3B, GPX8, CD53, RAP1GAP2, MINDY2, NFE2L1

Decreased expression (617):
FBXW11, EPHB4, KDM5B, HHIP, EIF3E, MPND, UTP18, ZNF35, TCF12, RDX, KDM4A, OVCA2, SERINC5, TFAP2B, RNF121, BTBD2, DARS1, SUFU, MRPS9, ZBTB5, CTC1, NUDCD2, FAM171A2, FBXL20, CDS2,
MAP4K2, SLX4IP, CCNG2, MSI2, PCDHA2, DHX30, RLF, HNRNPLL, LIMD2, FIGNL2, FXR2, ARID4B, ZKSCAN5, AGAP1, XTBD1, THRA, PATZ1, YPEL1, LONRF2, SNRNP200, CLASP1, PRKCD, UBE4B, MAPK1, KLHL24,
HEATR6, PCLAF, BUB3, ZNF454, SUPT16H, TMEM132C, GTPBP10, CHRNA4, SOX15, PTRH2, BRD7, BICDL1, PRMT6, CCDC160, SYCE1L, EFNB3, GMPS, TNNT3, SEPHS1, CLDN3, PLEKHA2, GOT1L1, DNMT1, GTF2IRD2, ZNF664,
EZR, DMTF1, CSNK1E, HDGFL2, ZBED4, IGF2BP1, PRRC2C, SCNN1G, NTRK3, ZNF362, IFT27, ISOC1, RAB13, ZMAT1, ZFP90, ADSL, HDAC1, PCDH17, GRIK1, NINL, FRMD7, ZNF512B, BCL7C, ARFGEF1, DIXDC1,
ZFTA, IFT74, GTF2E1, TBC1D14, EYA3, CLDN4, NRBP1, NTHL1, ST3GAL5, RANBP6, LRRC28, DMRTC1B, SNRPB2, ADAM11, CIRBP, EXTL1, KIAA1210, RBPMS, ANP32E, HAUS2, MPP2, ORC2, RASGRP1, MYBBP1A, SFRP1,
PDS5B, FYB1, EDNRA, ZFP62, DPF2, GRIA2, KDM6B, SAE1, ZNF516, ALX1, PRPF6, MACROH2A1, FOXP2, NHERF1, HP1BP3, MTA1, DACT1, MECP2, GPRASP1, TADA3, KDM2B, FAM168B, CD36, NMRAL1, DHX9,
MYL6B, LZTS2, ARMCX4, NT5DC2, KLHDC10, TFAP2C, RNPS1, ARID3B, SUMO1, TMEM26, COPG2, LMNB2, NKX2-1, TTLL4, TGFBR1, ZFAND1, EPB41L5, LPIN2, PLXNA2, SLC1A3, CDC23, KIF13A, FBXL16, FIGN, MBNL3,
ADGRA3, PCDHGC4, ADGRB1, DDAH2, TRO, SMARCD1, FIP1L1, NUP62CL, MAP3K9, MARCKSL1, MAP2K4, COL25A1, CXXC5, DYNC2LI1, INTS4, FOXP4, RRAGB, GNL3L, MRPL21, SREK1IP1, SYT14, ZNHIT3, KMT2E, DRG2, KLK7,
CALCR, PRPF8, SLC22A17, FAM162A, PRMT5, SHROOM3, NUFIP1, TNRC6B, ST13, ZCCHC18, ARHGEF6, PHOX2B, DCAKD, SNX6, DIPK1B, LTV1, HNRNPM, AK6, PPP2R5D, MDK, CLNS1A, EIF4A1, TIMCC, MRPL38, ANP32A,
CAND2, RNF145, CELSR1, ZNF606, CYP39A1, BRD3, ILF2, POLR2M, ZNF532, NIPSNAP1, CDH24, MIX23, H3-3A, PRC1, TMX2, GRK6, DVL3, PUM2, ANKRD6, TUG1, HSD11B2, JPT2, IFT172, EPB41, CASP3,
PLAC1, SEMA6C, USP11, GABRB3, CXCR4, TRMT1L, MAF, DYNLL2, MBTD1, LDB1, MYO1B, HIF1AN, TRIM37, CBX2, PALM, UNC119, SAMD14, FNDC4, ZFP36L1, RTCA, IFT81, TPMT, ARMC10, ACTL6A, TET3,
SSBP3, DDIT4, DENND11, NFATC3, WDR25, YWHAE, SIK1, PGBD1, ZCCHC3, DLX3, KDM1A, APOOL, EPHB6, VANGL2, AURKAIP1, ZFR, FLYWCH1, SMARCE1, BCL7A, DGKD, PLPPR3, GRID1, EIF5B, LBR, SAP30,
ATXN1L, PLEKHO1, PRPF40B, METTL2A, CXorf58, DNAJC9, USP19, ZNF746, UBE2R2, SLC40A1, PSPC1, ZMYM2, NUP93, JRK, ANAPC4, LRRCC1, GPRASP3, COPS4, MARF1, ZNF512, TMX4, ZBTB8B, FZD7, RNF43, DNMT3A,
CDH8, ACVR2B, NCKAP1, LCK, DZIP3, NNAT, DICER1, LAPTM4B, DNA2, PPP1R9A, EMG1, NOVA2, RRAGD, ARMCX2, ARVCF, ZNF189, FAM149B1, BTF3, SEMA5A, CTNNB1, ZNF768, APEX1, CHD4, LLGL1, ARMCX1,
HNRNPH3, HIF3A, NFATC4, KLHL23, CAMK1G, BAMBI, EML4, COL18A1, CBX1, METRN, CABLES1, PACRG, TLE4, NLK, USP22, ADAMTS18, CKAP5, AFF3, KDM2A, GPC2, TTC3, PLCG1, MAIP1, RFC3, RBM15B,
PSMB6, ZKSCAN2, DLG3, ARHGAP32, MAFB, MED12, GTF3C6, FGD1, ZFR2, FBXO3, PHC2, SCRN2, WDR86, RNF187, HMCN1, ZNF358, NCAPH, ZMIZ2, STK38, SENP7, MDFI, MEGF8, ENO3, HS6ST3, MCTS2,
DCAF15, PDE7A, ZNF423, RAB38, SOX13, CBX5, ACOX2, NUDT18, HNRNPA1, TENM1, CCT4, MRTFB, RALY, IGF2, WIZ, TSEN15, BZW1, TRIL, HFM1, ALDH1A2, HMGXB4, ACP2, FAM216A, CDKN1C, DHX36,
DAG1, SF3A3, RALGPS2, NPHP1, LGR4, PLXNB1, ID3, WFIKKN1, KLHDC2, RPL22L1, FAM110B, TSR2, EPN3, PCBP3, CAMK4, ARRDC3, MACROH2A2, EIF3H, CACNG4, DMRT1, MAEA, ADGRB2, SMARCC1, TCF3, SMIM36,
NASP, NOP53, PRPF38A, PLAGL2, SNCA, HNRNPL, TBC1D8, RPGR, GRSF1, TP53BP1, CENPC, CBFA2T2, CADM4, NUBPL, GPRC5C, SNRPA1, ZC4H2, GTF2I, PPP1R26, BTBD9, CEP78, SCN2B, RPRD2, XYLT2, GINS1,
DCAF8, STMN1, LIN28A, CDCA7L, ZMYM4, TGFBI, DNM1, POLA1, TTC8, DYRK1B, CASKIN1, ADAM22, USF3, FAM110A, RRP36, XKR5, SMO, RTKN, EXO5, CREB1, NICOL1, RAB11B, YEATS2, SIN3B, SLITRK5,
TTC23, ZNF750, FKBP3, AGGF1, SLC39A10, CDCA7, MTMR4, ZNF316, ARID3A, HNRNPDL, COA5, ATXN7L3B, USP29, THNSL1, NEUROG2, GGPS1, STXBP4, CHD7, NIT1, FUNDC2, FCSK, LHX3, LOC728392, FREM1, EID1,
ZBTB12, ILF3, OAZ2, C1orf198, FREM2, SBK1, RGS5, PYGO1, KANSL1, TRIM33, KCNK3, CNOT7, SDHAF1, GPR173, ODAD2, ARID2, E2F5, ZYG11B, ENDOV, PARD3, AKT3, DCAF7, MORF4L1, SMARCAD1, GLOD4,
FUBP1, IREB2, CTBP1, PTPN1, SOX12, KPTN, PBX2, MBIP, VPS72, SKA2, TSPYL1, CEP97, ASB3, STRADA, RAB11FIP2, ZHX1, DTX3, ARL4A, TCEANC, INTS2, NONO, DDX52, RNGTT, POLR1C, KRT19,
ZNF608, KHDRBS1, PABPC1L2B, POLR3K, USP42, ANKRD40, PHC1, ZNF804A, EZH2, LUC7L3, NECTIN3, USP33, PCM1, QTMAN, NUP188, JPT1, QPRT, NALF1, CLCN3, MARCHF9, TTC21B, RHOT2, PODXL, TEX14, TPD52L2,
ROBO2, CDK2AP1, UBE3B, CUEDC1, NIPBL, GRHL2, PPP1R21, CDK5RAP2, RUVBL2, BCOR, CEP68, RFX3, HNRNPK, PRR11, KCNB1, COPS5, SRL

Study: GSE179002
Link: https://rummageo.com/term-search?q=GSE179002
